# 7d EE

Organism: Rattus norvegicus
Source: Enrichr library TG GATES 2020
Set type: genes differentially expressed in rat or human cells and tissues after a compound
Resource: https://toxico.nibiohn.go.jp/english/

Genes (982):
Gar1, Cmc1, Aimp2, Ppid, Aldh5a1, Ajuba, Tcf19, Entpd4, Tmem158, Cyp2j4, Mmp15, Sik2, Cldn10, Ywhah, Trmt10b, Nifk, Cct6a, Adam8, Tmem131, Dlgap1, LOC102554026, Bkgd, Amacr, Lrp1, Spc25,
Eps15, Gjd3, Ddc, Hao1, Rplp0, Acot9, Slc6a13, Nat8f4, Mlxipl, Etnk2, Bmf, Cdc42ep5, Slc46a1, Rasd2, Phf20, Slc6a6, Gnl3, Zpr1, Plpp2, Stk16, C5h1orf210, Mdh1, Naca, Ggct, Slco1b2,
Dck, Pklr, Sez6, Lgals1, Polr1b, Pla2g6, Ctsz, Cct5, Gulo, Galk1, Cstf3, Cers6, Mmd2, Tmbim7, Sh3glb1, Slc4a4, Thbd, Plppr3, Lrp3, Nim1k, Pyroxd2, Neurl3, Rpl23, Gprc5c, Rcan1,
Nucleolin, Phc2, Mgll, Acbd6, S100a10, Olr59, Scly, Tmem11, Tardbp, S100a8, Slc16a12, Acadm, Slc25a13, Capn10, Ces1c, Med9, Ugt2b34l1, Bub1, Cyp1a2, Cdk7, Ifi30, RT1-T24-4, Echdc1, Cd200, Ephx1,
Isyna1, Rgs3, Polr1c, Rhebl1, Elovl6, Tspan33, Eif4ebp2, Senp2, Wipi1, Emc6, Uhrf1, Cnn3, Esf1, Ghrl, Htatip2, Zfp697, Tnfrsf12a, Loxl2, Eif3a, Fmo1, LOC102550246, Rhbdf1, Cryab, Adgre5, Rnpepl1,
Tk1, Awat1, Nectin3, Rgs17, Rab3ip, Rtp3, Traf4, Ddx18, Slc40a1, Akr1c1, Gfra1, Glyctk, Apon, Got1, LOC100910424, Rfc4, Mbl1, Stat5a, Mfhas1, Mfn1, Fkbp4, Prcp, Igf2r, Krt6c, Aspa,
Veph1, Icam1, Nt5e, Il1rn, Ap3d1, Ccdc68, Pdgfra, Fabp7, Gucy1b2, Ksr1, Abcc9, Ptger3, Gys2, Cyp2d3, Pafah1b3, Commd2, Cct4, Tsx, Rpl22, Tns2, Fahd1, Aplnr, Grem2, Slc48a1, C10h17orf58,
Cenpv, Jagn1, Mbnl3, Mme, B4galt5, Trip11, Wdr43, Gdf15, Tp53bp2, Asap1, Cdk18, Atad3a, Cdk8, Pter, Nadk2, Paqr9, Elapor1, Vps33a, Mest, Psmb9, Ets2, TCPM1, Rnf144a, Gclm, Nrdc,
Slco2a1, Nectin2, Ablim3, Syne1, Ndufaf4, Paqr7, Hdhd2, Aven, Xdh, Ugt2b1, Prmt5, Arhgef28, Sptan1, Mpc1, Inhbe, Mmp2, Sirt3, Plin3, Nol9, Pmm1, Smyd2, Poteml2, Card10, Ube2n, C7h19orf25,
Ldha, Tgfb3, Ceacam1, Rpl4, Alox15, Cited4, Anxa5, Myrf, Eif2a, Pla2g12a, Jam2, Nop2, Ebna1bp2, Dusp1, Ppp2r5e, Ociad2, Cc2d1b, Id2, Tsku, LOC501038, Slc46a3, Decr2, Nagk, 2510039O18Rikl, Fkbp11,
Slc22a4, Akr7a3, Ppan, Sft2d2, Fam89a, Hmgn2, Vps13b, Tsc22d1, Slc13a3, Atp2b2, Hmgn3, Rpl23a, Ctps1, Lrp5, Myh7b, Gna14, Psmb8, Apcs, Adamts5, Dst, Nrg1, Klf4, Tor2a, Bdh1, Polr1d,
Pcdh18, Spin4, Clcn5, Ms4a6a, Cimap1b, Vnn1, Adarb1, Pdgfrb, Ugcg, Hprt1, Il3ra, Chd1l, Chmp4c, Ldlr, Naa10, Spsb4, Pfdn4, Dap, Tmem97, Cpox, Cited2, Nol3, Fkbp1a, Cyp2a2, Col1a2,
Ccdc80, Faap20, Fcna, Drc8, Mindy3, Pcbp4, Tomm70, Gnb5, Idi1, Gldc, Lmnb1, Svil, Col5a2, Ltc4s, Rhbdf2, Rangrf, Chchd6, Mpzl1, Rb1, Slc20a1, Bzw1, Elovl1, Man2b1, Btg3, Cinp,
Pfkfb1, Dglucy, Nol8, Utp14a, Sgk1, Aqp7, IGF1SL2, Bdp1, Asah1, Sec14l2, ZMIZ1OS1, Rcl1, Ncdn, Hat1, Rpl6, Abhd1, Srpk1, Gask1b, Timm8a1, Slc17a2, Tspan31, Sh3bp5, Tsr1, Nr2c2ap, Rpl18a,
Gas6, Tnfsf13, Slc22a7, Rps8, Pomgnt1, Nap1l1, Cpb1, GM11808, Ddx21, Hacl1, Utp20, Cdk14, Usp18, Nop58, Brix1, Uba7, Nucb1, Wfdc21, Tcf7l2, Prep, Rarres2, Rpl12, Cav2, RPS3A1, Cd38,
Flvcr2, Eif3m, Slc22a25, Rnls, Mab21l3, Gsta3, Cystm1, Igfbp3, Nr0b2, Prom1, Crem, Vegfa, Tmem50b, Lgsn, Krt10, Hyal3, Vps26b, GM28035, Khk, Tmem106b, Csrp1, Abcg5, Timp2, RT1-CE16, Gpt,
Pdcl3, C4bpb, Ifi44, Asl, Tefm, Fam114a1, Use1, Gga2, LOC100366216, Ppif, Klf6, Cks2, Krt18, Rab12, Lamc1, Mybbp1a, Rab30, Eif4ebp1, LOC100912188, Ppl, Agtpbp1, Lipc, Gpam, Slain2, Nsa2,
Sgo1, Rbm5, Fkbp8, Top2a, Ppp2r1b, Trip6, Man1a1, Zfp703, Slfn3, Rbp7, Slc30a1, Hdc, Aprt, Dusp6, Slc22a23, Ces1d, Neurl1, C1S1, Iqgap3, Tp53inp2, Tbrg4, Fpgs, Sult1a1, Emg1, Prss8,
Ppp1r36, Csad, Timp3, Reep6, Rsad2, C10h5orf15, Rarb, Cenpk, Rasa3, Kifc3, Zfyve9, Atp1a1, Rps15, Cct2, Polr1f, Micu3, Cxcl12, Rtn4, Ugdh, Cep70, Cerk, Ica1, Agmo, Scarb1, Lmcd1,
Utp6, Rrm1, Hbb-b1, Ptpn2, Plscr1, Ifi35, Prkag2, Nolc1, Slc60a2a, Spata2L, Prps2, Nfe2, Rcan2, Enc1, Cyp2d4, Ppp2r2b, Sall1, Pim3, Creb3l1, Mboat2, Slc30a10, Mreg, Tom1l3, Impdh2, Epb41l1,
Fbxl17l1, Lrat, Tomm20, Elovl5, Gns, Macir, Hmgcs1, Tmod1, Plekhb1, Tbcel, Zfas1, Cyp8b1, P2rx7, Tmem132e, Bphl, Acer3, Stard13, RT1-S3, Rmdn2, Prkar2a, Otud1, Bri3, Nob1, Apoc4, Slc66a3,
Tstd3, Gbp7, Ttpal, S1pr1, Serpina6, Nuf2, Txnrd1, Cst3, Tlcd1, Nfkbia, Kyat3, Stac3, Sds, Akap13, Esrp1, RT1-CE1, Nudt4, Bmp5, Sars1, Fuca1, Ampd2, Pygl, Them7, Lcmt1, Adss1,
Smpdl3a, Obp3, Caprin1, Myo18a, Sesn2, Arhgap18, Cdc42ep2, Sox18, Slc10a1, Nr1h4, Nsun2, Gstm3, C11h21orf91, Map7d1, Or7d11b-ps1, Rbl1, Anxa2, Tgfbi, Nhsl3, Slc6a9, Rpl35, B4galnt1, Ttc36, Tradd, Cyp3a9,
Rbfa, Dhrs3, Casp3, Rybp, Tma16, Rb1cc1, Rps5, Sfxn5, Cebpz, Lifr, Ctr9, Aldh1l1, Lox, Col6a3, Rdh5, Prmt2ip, Pigy, Tmem98, Dnajb4, Vangl1, Sult1c3, Inhba, Cyp17a1, Foxn3, Dhcr7,
Inhbb, Nox4, MUP8, Eif3k, Hykk, Rps24, Synj2, Gpatch4, Slc25a45, Adamts7, Stau2, Adipor1, Eef1e1, Sat2, Nek6, Aldh1a1, Sdc4, Prlr, Akt1s1, Extl1, Bpnt1, Stard4, Ppp1r12a, Pclaf, B4galt6,
Smc2, Cdc50b, Mtap, Mt2, Mmp14, Gpt2, Eif3d, Chdh, Gstt1, Plpp6, Bpgm, Fgfr3, Pvr, Slc22a1, Trim24, Eprs1, Shank3, Slc41a2, Mcm6, L3hypdh, Dsc2, Tent5c, Igfbp1, Tsc22d3, Ipo7,
Fabp2, Trim5, Kctd11, Trib1, CRXOS, Fdft1, Ankrd17, Cyp4f1, Spa17, Col18a1, Aurkb, Phlda3, Akr1b7, Afm, St6gal1, Nrbp2, Il18bp, Aldh1b1, Col14a1, App, Pvalb, Nfia, Gng12, Eif2ak3, Cyp51,
Gss, Slc5a1, Slc13a4, DSG1A, Cux2, Parp4, Armc10, Ipo4, Casp4, Tnfrsf9, Slc43a1, Pus7l, Klhl2, Aco1, Afp, R3hdm2, Eif3f, Dut, Pkp2, Apoa4, Hsd17b12, Pgpep1, Tcf7l1, Ncald, Cldn25,
Xpo4, Cryl1, Ptprd, Optn, Eif3g, Slc7a7, Ypel3, Cela1, Cgnl1, Trmt6, Eef1g, Sema4a, C1rl, Ankh, Steap3, Chn2, Trmt61a, Bmper, Alas2, Jcad, Esm1, Baiap2l1, Aifm2, Nat8, Mphosph8,
Selenow, Meox2, Bud23, Aspm, Umps, Cemip2, Map2k6, Tgm2, Ncapd2, Tcirg1, Ppp1r10, Usp2, Cxcl9, Saxo6, Nfe2l2, Zfp622, Iars1, Gls2, Ticam1, Ptprs, Tmem41b, Atrn, Ttc39b, Il1rap, Slco1a4,
Acat1, Col3a1, Nrarp, Popdc2, Trim2, Pde4dip, Wwc3, Ifi44l, Pdk4, Ptp4a3, Snapc3, C1qbp, Cidec, Slc25a48, Slc22a17, Akr1c3l1, Aacs, Wdr13, Mturn, Bzw2, Trak2, Rpl34, Ccng1, Csrp2, Tead2,
Tut1, Rabggtb, Spock1, Tirap, Cgref1, Plcg1, Sorl1, Col1a1, Pabpc4, Bop1, Itga6, Akr1c3, Zkscan1, Abcb1a, Fgr, Osbpl9, Ostn, Nqo2, Gramd2b, Plaat3, Tmem164, Nxn, Ackr4, Pdzrn3, Kdm5c,
Smim14, Ptrh1, Stat3, Klk1c9, Arrdc2, Grtp1, Taf4b, C2cd2, Cdc25b, Rtn4rl1, Tmem37, Gart, Ca2, Krt87, Fads1, Rnd1, Fbxo46, Bdh2, Dab1, Lrp2, Map1lc3a, Gstk1, B4galt1, Nrep, Pabpc1,
Cidea, Slco3a1, Mnat1, Cant1, Spink1, Inmt, Zscan26, Nus1, Gpr141, Sdr42e1, Slc2a5, Agfg1, G3bp1, LOC102549726, Lin7a, Tom1l2, Npdc1, Hmgcs2, Lcn2, Ppp2r2d, Cpa2, St8sia3, Mpeg1, Net1, Stc2,
Apex1, Cdk9, Traf1, Anxa4, Prkch, Ano7, Atoh8, Irf6, Cyp4a1, Lysmd2, Scn1b, Abcg8, Cyp4f6, Fmo5, Il33, Trpm8, Retreg1, Caprin2, Mxd4, Psmd5, Steap4, Cyp3a18, Slc22a30, Irag1, Myo1c,
Alpl, Epcam, Pus1, Polr3g, Arpp19, Anxa7, Ca12, Ethe1, Ablim1, Reep5, Gtf2f1, Coq10b, Slc26a1, Synpo, Srd5a3, Bnip3, Slc22a8, Kiaa0040, Hamp, Mgst3, Rtn4rl2, Prss32, Abcc3, Esr1, Fat1,
Sult2a6, Crybg2, Mup4l1, Perp, Gtpbp4, Cyp26b1, P2ry1, Zfp593, Cyp2c13, Foxh1, LOC102555400, Raph1, Rdh7, Aatf, Smarca4, Heatr1, Limk2, Afmid, Pnp, Ggt1, Ldhd, Exosc5, Mafk, Zdhhc2, Eppk1,
Parm1, Dusp22, LOC102550824, Inhbc, Bfar, Abtb3, Cdkl2, Ak4, Mecr, Gnai3, Cdadc1, Tmem41a, Axin2, Igfals, Osbpl8, Usp9x, Omd, Orm1, Wdr12, Akr1c14, Rt1-ec2, Itga2b, Cdc42se1, Abcc6, Nop53, Dhrs7,
Lgals3, Rpl7, Gjb2, Abi3bp, Lgals3bp, Nop16, Ralgapa1, Lgals9, Slc44a1, Slc39a4, Cep44, Vps37b, Enpp2, Myc, RPL31-PS25, Ca3, Ifngr2, S100g, Pctp, Nfib, Dimt1, Secisbp2l, Pelo, Klhl12, Eif4b,
Irak3, Ppm1k, Hnrnpf, Lama3, Capn1, Gas5
